CPC003 HA1E 24H-eplerenone-10.0
Homo sapiens, Enrichr library LINCS L1000 Chem Pert

Set type: genes differentially expressed after treatment with a drug or compound
Resource: https://clue.io/

Up-regulated or higher (60):
CDH3, PSMD10, ITM2B, LOX, IL16, ITCH, ZNF646, THAP9, PLXNB2, NPRL3, KCND3, ABCA6, KIF17, ALG12, HUS1, RB1, LRTM1, DDX31, ETS1, ZNF10, MPZL1, ITGA4, TJAP1, HUNK, L1CAM,
IGHMBP2, EIF6, PRPF18, NR4A2, BMAL1, KATNA1, PRPF4, AOX1, IMPG1, TBC1D1, PLCB3, IDH3G, SYNRG, PGAM1, H2BC8, CAD, NFKBIB, DPF2, PTMA, CHAC1, KDM4C, NPDC1, OGT, NEMP1, WASHC3,
GAPDH, KIAA0319, ITPR1, IDH3B, TAPBPL, ARSD, LHCGR, PATJ, CD163, PPP6R1

Down-regulated or lower (43):
- ABHD5 (abhydrolase domain containing 5, lysophosphatidic acid acyltransferase)
- ACOX1 (acyl-CoA oxidase 1)
- ACSBG1 (acyl-CoA synthetase bubblegum family member 1)
- ADRB3 (adrenoceptor beta 3)
- ARL4C (ARF like GTPase 4C)
- ASPH (aspartate beta-hydroxylase)
- ATF4 (activating transcription factor 4)
- ATP7A (ATPase copper transporting alpha)
- BABAM2 (BRISC and BRCA1 A complex member 2)
- BMP7 (bone morphogenetic protein 7)
- CACNG5 (calcium voltage-gated channel auxiliary subunit gamma 5)
- CCDC40 (coiled-coil domain 40 molecular ruler complex subunit)
- CD7 (CD7 molecule)
- CHRNG (cholinergic receptor nicotinic gamma subunit)
- COL8A1 (collagen type VIII alpha 1 chain)
- CXCL9 (C-X-C motif chemokine ligand 9)
- CYP2A7 (cytochrome P450 family 2 subfamily A member 7)
- DNAJC9 (DnaJ heat shock protein family (Hsp40) member C9)
- DNAL4 (dynein axonemal light chain 4)
- DOK4 (docking protein 4)
- DSCR4 (Down syndrome critical region 4)
- DYRK1B (dual specificity tyrosine phosphorylation regulated kinase 1B)
- EGR4 (early growth response 4)
- FNDC4 (fibronectin type III domain containing 4)
- FXR1 (FMR1 autosomal homolog 1)
- GAP43 (growth associated protein 43)
- GNAI2 (G protein subunit alpha i2)
- GNL3L (G protein nucleolar 3 like)
- GP9 (glycoprotein IX platelet)
- GUCY1B1 (guanylate cyclase 1 soluble subunit beta 1)
- HCG4 (HLA complex group 4)
- HHEX (hematopoietically expressed homeobox)
- HLF (HLF transcription factor, PAR bZIP family member)
- HLTF (helicase like transcription factor)
- HSPH1 (heat shock protein family H (Hsp110) member 1)
- KAT6A (lysine acetyltransferase 6A)
- MELK (maternal embryonic leucine zipper kinase)
- PLXNA1 (plexin A1)
- PMAIP1 (phorbol-12-myristate-13-acetate-induced protein 1)
- PVRIG (PVR related immunoglobulin domain containing)
- RAP1GAP (RAP1 GTPase activating protein)
- SIKE1 (suppressor of IKBKE 1)
- ZNF862 (zinc finger protein 862)
